Organism: Homo sapiens
Source: Harmonizome dataset Tahoe Therapeutics Tahoe 100M Perturbation Atlas
Set type: drug perturbation
Association: gene-drug perturbation associations by differential expression of gene following drug perturbation
Measurement: gene expression by RNA-seq

Increased expression (100):
FTH1 PLOD2 HSP90AA1 MYH9 HSP90AB1 SLC12A8 GBE1 B2M SET TXNRD1 DIO2 MBNL2 LDHA EEF2 MAP1B PCBP2 PHLDB2 STAT1 ENO1 PLIN2 NPM1 FLNA SPTBN1 KTN1 PPP1R15A
SRRM2 EZR EIF4G2 LIMA1 CENPF TPM3 OLR1 ANXA1 SFTPA2 ATP2B4 PARP14 KRT7 YBX1 DNAJA1 LOC102724023 GOLGB1 MKI67 CRIM1 SQSTM1 FAM107B SYNE2 OPTN TLN1 L1CAM HNRNPA1
IFI44L SLC7A11 POTEF CALD1 EIF2AK2 SAMD9 PLSCR1 DST TIPARP HSPD1 SPTAN1 EIF4G1 RNF213 NFE2L1 SMC1A RPS2 NQO1 MYL6 HEG1 RHOA RNASE1 CDH2 RND3 TOP2A MSN
MX1 TLE4 TPI1 YWHAZ UACA ARRDC3 CANX BNIP3 KRT18 NFATC2 HIVEP2 GPR176 TGFB2 FILIP1L GPRC5A USP9X ENAH C6orf62 PLK2 OAS3 MYADM RIOK3 EIF5 ZNF841 FBXO32

Decreased expression (100):
FN1, NALF1, GAPDH, HLA-B, ABI3BP, PHACTR1, EXT1, HSPA5, DLG1, SIPA1L3, SMURF2, MT2A, ATP13A3, DCBLD2, GLIS3, MT1X, CD44, ASPH, IGFBP3, DTNA, GNB1, RBMS3, UGCG, DEK, PLCB4,
SEMA5A, B4GALT5, RAI14, F3, ARFGEF2, NAMPT, TPT1, ADAMTS6, TRIO, ZNF804A, GNAS, PALM2AKAP2, PODXL, STAU1, NDRG1, FNDC3B, SPOCK1, HLA-A, CCBE1, TMSB10, SAMD12, KPNB1, CXCL8, MARCHF6, WNT5B,
PTK2, FTL, SCD, CCND1, CBFA2T2, ADARB1, CTSD, RABGEF1, RALY, MMP12, OSMR, SMYD3, ANKRD10, RAP1B, ASAP1, CSE1L, MAML2, AGAP1, TEAD1, NFAT5, CAST, PRELID2, RBM39, LOC112694756, AKT3,
FARP1, P4HB, ABL2, NSD2, TMEM41B, FAF1, RAB7A, PTPN12, RTN4, SBF2, CDK17, ZFAND3, ARF4, BRIP1, HLA-C, NF1, TUBB, DPYD, HNRNPK, PTPRM, UBE2E2, NFKBIZ, RPL27A, THSD4, IARS1

Set: RMC-6236_J82
RMC-6236 perturbation in J82 cell line (Tahoe Therapeutics)
